CPC006 SKM1 6H-BRD-K41859756-10.0
Homo sapiens, Enrichr library LINCS L1000 Chem Pert

Set type: genes differentially expressed after treatment with a drug or compound
Resource: https://clue.io/

Up-regulated or higher (114):
HADHA ZDHHC6 HSPH1 UBE2L6 IL22RA1 ARL3 CHD3 RPA2 DECR1 JUN SMYD3 KNG1 PDE4DIP HECA NPBWR2 CCT6A POLD4 IGHM COL6A1 ST3GAL6 COPS8 C2CD5 ERLIN1 CYP2D6 HNRNPA3
KCNK5 CDHR1 DMD EPN2 IDUA ERG CEMIP2 PKP3 MIS18A CYP51A1 ASRGL1 RETREG2 DICER1 CGREF1 STIMATE CDC14A CLEC16A ETV2 EPS8 TCP11L1 IL6ST IL13RA1 SNCA C1orf56 EPOR
ITGB3 DMWD PHGDH ALOX5AP MELK PKLR ETHE1 WSB2 FAM234B LINC00472 ARSD DENND2D PGRMC1 IFNA2 WNT7A ALDOC CD4 NPEPL1 RITA1 ERBIN MAN2B1 ARAP2 CCR3 HBB CORO1A
HSP90B1 AKAP8L SOX11 IFNGR1 CFAP410 GNB1 NRP2 GLOD4 RENBP MRM2 TG COL11A2 PNLIPRP2 DNAJC6 CHST5 DTL GRK6 LGMN ELK4 ATP6V0E1 REEP4 ENSA CASP10 IPO9 AURKA
GLRX APOE HDC DENR ADD3 FPGS WASHC3 RNH1 HAX1 ANKRD10 BUB1 RNF34 CRTAP DECR2

Down-regulated or lower (91):
ABHD2, ACRV1, ACSBG1, AGFG1, AIP, ARF1, ARID4A, ASF1B, ASMTL, B4GALT7, BBS4, BDH2, BNC2, BPESC1, C14orf93, CAT, CCL18, CCPG1, CELF2, CNTRL, COBLL1, COG7, COL4A3, CPNE6, DBH,
DDX6, DICER1, DNAAF2, DNAJC4, DNM2, DPP6, DTNA, EFHC1, EHMT1, EIF6, ELAVL4, EPB41L1, EPB41L2, ESR1, ETF1, EXTL3, FLNB, FOLR1, FRMD4B, FXYD7, GABRQ, GAPDH, GART, GATA3, GTSE1,
GZMM, HAND2, HLA-DRA, HS3ST1, HS6ST1, ICAM3, IFT81, IL1R1, IPO7, KCNQ1, LHCGR, LPGAT1, MICALL1, MRPL19, MTERF3, NCK2, NPY4R, NRAS, NRG1, NUDT21, PAH, PSMG1, PTPRK, RAB3GAP2, RGS10,
RPL10L, SESN1, SINHCAF, SMNDC1, SPEN, SYTL2, TGM1, TIMM9, TNIP1, UBE2J1, URI1, WSB1, ZNF10, ZNF821, ZNF84, ZPBP
